Organism: Mus musculus
Source: Enrichr library RNAseq Automatic GEO Signatures Mouse
Set type: genes differentially expressed between conditions of a GEO RNA-seq study

Up-regulated or higher (250):
Glt28d2 Hspa4l Manf Sp110 Panx1 Trim15 Niban2 Pmepa1 Ndst1 S100a14 Ciita Wars1 Dpagt1 Sec61b Naip5 Prag1 Anxa2 Septin5 Spink4 Igsf5 Sppl2a Clca4b Irf7 Uba7 Pfkp
Capg Lgals9 Marcksl1 Slc45a3 Prdm1 Psme2 Erg28 Pkp3 H2-Q5 Herc6 Sprr2a3 Oasl2 Slpi Vwa5a Gzmb Rhbg Mydgf Mlx Clic1 Irf1 Ankrd50 Gprc5a Plekha2 Cast Rtp4
Creb3l3 H2-DMb1 Tmem54 Tap2 H2-DMa Ly6c1 Atp6v0a1 Cd74 Fam3b Prr13 Kalrn Stom Cpne8 Ccdc71l Parp9 Epb41l4b Pde9a Gpr55 Ckap4 S100a16 Rnh1 Trim27 Lpin2 Cyp51 Gm10053
Psmb8 Crb3 Skil Ostf1 Apol7a Rnpep Dmbt1 Cnp Coro2a Irf9 Insl6 Sowahb Itga3 Lamb3 Mcfd2 H2-Ab1 Tapbpl Stat2 Slc34a1 Pitpnm1 Duox2 Slc35b1 Tnfrsf8 Smox Ifi27l2b
Pla2g4f Nlrc5 Ces2f Trim12a Ada H2-T10 Gmppb Itgb6 Gba1 Gsdmd Dapk2 Crlf2 Elf3 Tmcc3 Slc25a22 Stk25 H2-Q10 Mkrn2os Tspo H2-Eb1 AIM1 Vmp1 Mlkl Itga6 Tjp2
BC025446 Ripk3 Gm14137 Sp140 Stat3 Edem1 Rmdn3 B2m Pglyrp1 Zc3hav1 Trim25 Optn Vsig1 Pnp H2-T23 Batf2 Dtx3l Gbp3 Adgrf1 Eif2ak2 Ifit1bl1 Shisa5 Galnt3 H2-Q6 Ly6a
H2-Q4 Gm12891 Pgd H2-Q7 C2 Ube2l6 Sat1 Dsc2 H2-Aa Duoxa2 Stat1 Tprn Nsf Hspa12a Gda Ifit2 Tmem238 H2-D1 Lgals3bp Krtcap3 Nlrc4 Lrrc8b Irgm2 Plac8 Cib1
Oas1a Xdh Dusp6 Nfkbiz Btnl2 Zbp1 Epb41l4a Dhrs9 Sfn Sem1 Krt20 Cox5a Pira2-ps1 Slc25a1 H2-K1 Psme1 Gbp2 AI661453 Spats2l Arpc3 Hbegf Serpinb5 Ifi44 Upp1 Lrrc26
Plaat3 Fbxo6 Tap1 Dennd2d Tpm3 Tmsb10 Ifi47 Sgk2 Irgm1 Ptk6 Psmb9 Znfx1 Gch1 Fer1l4 Actg1 Tuba1c Arf5 Misp Galnt1 Txn1 Met Bak1 Ly6e Sqle Syk
Tmem253 Tapbp H2-T22 Metrnl Degs2 Fuca1 Cd14 Tmem150b Rnaset2b Igtp Samd9l Aplp1 Actn4 Mst1r Atp6v1g1 Erap1 Oas3 Rnf183 Psmb10 Plek2 Lap3 Raph1 Ddah1 Aldh1l1 Trim40

Down-regulated or lower (250):
5033404E19Rik, A430033K04Rik, A930011G23Rik, Acaa2, Acot6, Acsm3, Adamtsl5, Adgra2, Adh7, AF529169, Agtr1a, Akr1b1, Akr1c19, Aldh1a1, Aldh1a7, Aldh3a1, Aldh6a1, Amt, Ank, Ankmy2, Ankrd10, Ankrd24, Aqp11, Arhgef19, Arhgef28,
Armc9, Asrgl1, Bbs2, Best4-ps, Brme1, Btbd2, Cachd1, Capsl, Cbr3, Ccdc3, Cd34, Cd99l2, Cdc42bpa, Cdh26, Cdk6, Ces1b, Ces1e, Ces1f, Chka, Cimap1b, Cipc, Clybl, Col8a2, Comt, Coq8a,
Cpt1b, Creg1, Csad, Ctns, Ctsf, Cyp2a12, Cyp2c55, Cyp2d22, Cyp4v3, Dclk3, Dcp1b, Dcst2, Echdc3, Eci3, Ecm1, Endov, Enpp2, Enpp5, Entrep1, Nbl1, Ephx1, Ephx2, Extl2, Fam180a, Fam184b,
Fam222a, Fam229b, Farp1, Fbxo21, Fbxo31, Fbxw10, Fgfr3, Fkbp9, Fmo2, Fndc1, Fndc5, Fut9, Fuz, Gab1, Gabarapl1, Galm, Galnt15, Galnt17, Gask1b, Gdf15, Ghr, Gid4, Glp2r, Glt1d1, Gm20683,
Gm21190, Gm28269, Gpt2, Grik5, Gstm1, Gstt1, H2ac18, H4c8, Hdac11, Hid1, Hmgcs2, Hpn, Hs1bp3, Hsbp1l1, Htra1, Idh2, Igf2bp2, Ikbkg, Insr, Itih2, Itpr1, Itpr2, Kat6b, Katnal1, Kazald1,
Kcnq1, Klf11, Lama2, Lamc3, Lhpp, Lifr, Lix1, Lmo4, Lrp1, Maob, Mapk15, Mcc, Mcoln1, Meis3, Methig1, Mettl26, Mkx, Mterf4, Mtx3, Muc3a, Naaa, Naaladl1, Nkx3-2, Npy1r, Ntn1,
Nyap1, Oat, Ociad2, Osbpl6, Ovol1, Paics, Pakap, Pamr1, Pbx1, Pck1, Pcsk4, Pdxk, Peli2, Phospho1, Pkdcc, Pld5, Podn, Prkcz, Proser2, Prpf40b, Prss23, Prss36, Prss53, Psd3, Ptpru,
Pxylp1, Qdpr, Rap2a, Rassf9, Rcan2, Reep6, Repin1, Retsat, Rftn2, Rims4, Rnf13, Rnf32, Robo3, Rsad1, Cd36, Sdr16c6, Sfxn5, Shisa2, Shpk, Sirt3, Slc16a11, Slc16a9, Slc1a5, Slc25a23, Slc25a27,
Slc25a42, Slc27a1, Slc2a5, Slc30a10, Slc35e3, Slc48a1, Slc4a4, Smo, Smpx, Snx15, Sowahc, Sptbn2, Sstr2, Stk26, Ston1, Sult1c2, Sun2, Svopl, Syn2, Syt3, Tbc1d24, Tenm4, Tfpi, Tgfbr3l, Tkfc,
Tmem218, Tmem35a, Tmem44, Tmprss13, Tnip1, Tns2, Trabd2b, Trim32, Trim62, Tsku, Tspan33, Ttll6, Txnip, Tymp, Ugt2b35, Usp2, Vit, Vsig2, Wee1, Wnt8b, Zfp532, Zfp68, Zfp775, Zfp862-ps, Zfyve21

Gene set: Il-12P40-Related Cytokines Colitis Nemoiec-Ko GSE123316 1
Study: GSE123316
